CPC014 ASC 24H-km 00927-10.0
Homo sapiens, Enrichr library LINCS L1000 Chem Pert

Set type: genes differentially expressed after treatment with a drug or compound
Resource: https://clue.io/

Up-regulated or higher (146):
- ABCA5 (ATP binding cassette subfamily A member 5)
- ACAT2 (acetyl-CoA acetyltransferase 2)
- ACOX1 (acyl-CoA oxidase 1)
- ADIPOR1 (adiponectin receptor 1)
- AGPAT1 (1-acylglycerol-3-phosphate O-acyltransferase 1)
- AHNAK (AHNAK nucleoprotein)
- AK2 (adenylate kinase 2)
- ALMS1 (ALMS1 centrosome and basal body associated protein)
- ALPI (alkaline phosphatase, intestinal)
- ANGPTL2 (angiopoietin like 2)
- ANXA11 (annexin A11)
- ANXA9 (annexin A9)
- APBB2 (amyloid beta precursor protein binding family B member 2)
- APOE (apolipoprotein E)
- APOOL (apolipoprotein O like)
- AQP1 (aquaporin 1 (Colton blood group))
- ARF3 (ARF GTPase 3)
- ARHGAP11A (Rho GTPase activating protein 11A)
- ARHGAP33 (Rho GTPase activating protein 33)
- ARHGAP35 (Rho GTPase activating protein 35)
- ARHGDIA (Rho GDP dissociation inhibitor alpha)
- ARID1A (AT-rich interaction domain 1A)
- ARID5B (AT-rich interaction domain 5B)
- ARL4C (ARF like GTPase 4C)
- ARPC2 (actin related protein 2/3 complex subunit 2)
- ATF1 (activating transcription factor 1)
- ATP6V0A2 (ATPase H+ transporting V0 subunit a2)
- ATXN2L (ataxin 2 like)
- BAP1 (BRCA1 associated deubiquitinase 1)
- BCL7C (BAF chromatin remodeling complex subunit BCL7C)
- BEST2 (bestrophin 2)
- BHMT2 (betaine--homocysteine S-methyltransferase 2)
- C1QA (complement C1q A chain)
- C1QB (complement C1q B chain)
- C6orf120 (chromosome 6 open reading frame 120)
- C6orf62 (chromosome 6 open reading frame 62)
- C9ORF38
- CACNA1D (calcium voltage-gated channel subunit alpha1 D)
- CALM1 (calmodulin 1)
- CAMK2B (calcium/calmodulin dependent protein kinase II beta)
- CARMIL1 (capping protein regulator and myosin 1 linker 1)
- CCDC177 (coiled-coil domain containing 177)
- CCDC22 (CCC complex scaffolding subunit CCDC22)
- CCND2 (cyclin D2)
- CCT6A (chaperonin containing TCP1 subunit 6A)
- CDC14B (cell division cycle 14B)
- CDC25A (cell division cycle 25A)
- CDC40 (cell division cycle 40)
- CDK10 (cyclin dependent kinase 10)
- CDO1 (cysteine dioxygenase type 1)
- CDV3 (CDV3 homolog)
- CHCHD7 (coiled-coil-helix-coiled-coil-helix domain containing 7)
- CHERP (calcium homeostasis endoplasmic reticulum protein)
- CINP (cyclin dependent kinase 2 interacting protein)
- CLDN7 (claudin 7)
- CLN5 (CLN5 lysosomal BMP synthase)
- CLP1 (cleavage factor polyribonucleotide kinase subunit 1)
- CMPK1 (cytidine/uridine monophosphate kinase 1)
- COL1A1 (collagen type I alpha 1 chain)
- CORO1A (coronin 1A)
- CPNE3 (copine 3)
- CTNNA1 (catenin alpha 1)
- DAG1 (dystroglycan 1)
- DCAF11 (DDB1 and CUL4 associated factor 11)
- DDX52 (DExD-box helicase 52)
- DECR2 (2,4-dienoyl-CoA reductase 2)
- DHRS12 (dehydrogenase/reductase 12)
- DKK3 (dickkopf Wnt signaling pathway inhibitor 3)
- DMTN (dematin actin binding protein)
- DNAJC15 (DnaJ heat shock protein family (Hsp40) member C15)
- DNASE1L3 (deoxyribonuclease 1L3)
- DNPH1 (2'-deoxynucleoside 5'-phosphate N-hydrolase 1)
- DPT (dermatopontin)
- DPY19L2P2 (DPY19L2 pseudogene 2)
- DUSP1 (dual specificity phosphatase 1)
- ECEL1 (endothelin converting enzyme like 1)
- ELAVL1 (ELAV like RNA binding protein 1)
- ELK1 (ETS transcription factor ELK1)
- EMC7 (ER membrane protein complex subunit 7)
- EN1 (engrailed homeobox 1)
- ENPP1 (ectonucleotide pyrophosphatase/phosphodiesterase 1)
- EPB41L1 (erythrocyte membrane protein band 4.1 like 1)
- ERBB3 (erb-b2 receptor tyrosine kinase 3)
- FAS (Fas cell surface death receptor)
- FCN1 (ficolin 1)
- FLAD1 (flavin adenine dinucleotide synthetase 1)
- FMO2 (flavin containing dimethylaniline monoxygenase 2)
- GALR2 (galanin receptor 2)
- GHR (growth hormone receptor)
- GNAI3 (G protein subunit alpha i3)
- GNAS (GNAS complex locus)
- GOLGA1 (golgin A1)
- GOLGB1 (golgin B1)
- GP9 (glycoprotein IX platelet)
- GSC2 (goosecoid homeobox 2)
- GTF2E2 (general transcription factor IIE subunit 2)
- HADHA (hydroxyacyl-CoA dehydrogenase trifunctional multienzyme complex subunit alpha)
- HCG4B (HLA complex group 4B)
- HERC6 (HECT and RLD domain containing E3 ubiquitin protein ligase family member 6)
- HLA-DRA (major histocompatibility complex, class II, DR alpha)
- HNRNPH2 (heterogeneous nuclear ribonucleoprotein H2)
- HNRNPL (heterogeneous nuclear ribonucleoprotein L)
- HOXA11 (homeobox A11)
- HSPH1 (heat shock protein family H (Hsp110) member 1)
- HTR5A (5-hydroxytryptamine receptor 5A)
- IGHM (immunoglobulin heavy constant mu)
- IPO13 (importin 13)
- IQGAP1 (IQ motif containing GTPase activating protein 1)
- ITCH (itchy E3 ubiquitin protein ligase)
- ITPR2 (inositol 1,4,5-trisphosphate receptor type 2)
- KIF18B (kinesin family member 18B)
- KNOP1 (lysine rich nucleolar protein 1)
- LAP3 (leucine aminopeptidase 3)
- MAP2K2 (mitogen-activated protein kinase kinase 2)
- MAP3K4 (mitogen-activated protein kinase kinase kinase 4)
- MEIS3P1 (Meis homeobox 3 pseudogene 1)
- MELK (maternal embryonic leucine zipper kinase)
- MIF (macrophage migration inhibitory factor)
- MINDY1 (MINDY lysine 48 deubiquitinase 1)
- MTERF3 (mitochondrial transcription termination factor 3)
- NBR1 (NBR1 autophagy cargo receptor)
- NSUN6 (NOP2/Sun RNA methyltransferase 6)
- NUDCD3 (NudC domain containing 3)
- PHKB (phosphorylase kinase regulatory subunit beta)
- PIK3R3 (phosphoinositide-3-kinase regulatory subunit 3)
- PLEKHH3 (pleckstrin homology, MyTH4 and FERM domain containing H3)
- PLXND1 (plexin D1)
- PNP (purine nucleoside phosphorylase)
- PPIG (peptidylprolyl isomerase G)
- PPP1R3D (protein phosphatase 1 regulatory subunit 3D)
- PPP6R1 (protein phosphatase 6 regulatory subunit 1)
- PROS1 (protein S)
- PTK2B (protein tyrosine kinase 2 beta)
- RAB3GAP2 (RAB3 GTPase activating non-catalytic protein subunit 2)
- SLC17A7 (solute carrier family 17 member 7)
- SLC35F6 (solute carrier family 35 member F6)
- SPAG7 (sperm associated antigen 7)
- SYK (spleen associated tyrosine kinase)
- TAF7L (TATA-box binding protein associated factor 7 like)
- TCP10L3 (t-complex 10 like 3 (pseudogene))
- TEDC2 (tubulin epsilon and delta complex 2)
- TNFRSF4 (TNF receptor superfamily member 4)
- TOR1A (torsin family 1 member A)
- VCAM1 (vascular cell adhesion molecule 1)
- ZNF586 (zinc finger protein 586)
- ZNF862 (zinc finger protein 862)

Down-regulated or lower (176):
ANP32A, POLD4, CASKIN2, AKR1A1, CD247, MEP1A, LYST, PTGDR, PSTPIP1, ELK4, LPCAT4, TBC1D16, ABCE1, CD40, CCZ1, TCF12, PDZK1, ATXN3, TIMM17B, RITA1, CR2, CDC14A, BUB1, EIF5B, DCK,
OGT, FRMPD4, CYTH1, IGFBP1, STAT5B, HDAC6, CD7, IL22RA1, ADRB3, ARHGAP25, GLOD4, MMP2, BHLHE40, PREPL, ALX3, HINT1, CLN3, NRCAM, LOC100287387, HOXA6, PTPRF, IKBKB, CALY, C2CD2, DICER1,
DLEC1, ITCH, GNAT1, APOBEC3G, FASTKD1, ID4, ALOX5AP, ADSL, AGXT, FAM53B, OXSM, CD81, BOP1, EYA2, CRTC1, EPS8L3, NRF1, GPATCH1, USP14, WSB1, FAM13A, MYL9, SH3BP5, DSP, NPRL2,
AKT3, PPAN, GABPA, CHN2, CD24, ICAM3, SLF2, BLK, CD52, BBS10, AAMDC, EIF3M, ID3, CLINT1, ASPN, MFNG, ATP6V0E1, IQGAP1, ASAP2, IFT81, AGER, ANKRD12, ASGR1, DTNB, CRYZ,
AKIRIN2-AS1, EP300, JPT2, RFX5, ADCY2, CCT8L2, NAV2, CXXC1, NUCB2, AASDHPPT, IFNGR1, APOC4, ILK, HTR3A, FOXG1, MFSD1, PPP1CA, ASAP3, CA4, BCR, GM2A, CHD7, ARL3, DNAJC6, HBB,
ALG12, CHRNG, APC2, HAX1, ING1, APRT, BLCAP, CTSE, BABAM2, NTRK2, TP53BP2, ANK2, RNMT, CDC14B, GGCX, ATF4, MNAT1, NALF2, TOP2A, TBC1D1, CROCCP3, PIK3C2B, CAMK2G, EPRS1, ACVR1,
BMP3, AURKA, NRTN, NUP133, INF2, IL1A, HSD17B11, ADD3, MSH6, DDX49, TGFB1, VENTXP1, DCAF8, PAK4, CSPG5, COX7C, ERGIC3, FRK, DENR, ALMS1, BAD, HPCAL4, GFAP, ZSCAN2, NRSN2,
MAPK9
